Organism: Mus musculus
Source: Enrichr library Gene Perturbations from GEO
Set type: genes differentially expressed after knockdown, knockout, mutation or overexpression of the named gene
Resource: http://www.ncbi.nlm.nih.gov/geo/

Up-regulated or higher (330):
1200015M12Rik, 2310022B05Rik, 6720468P15Rik, Adh5, Adrm1, Aff3, Agtr2, Akap12, Akr1a1, Alad, Alcam, Aldoa, Alx1, Anapc5, Antxr1, Anxa2, Ap2m1, Aprt, Arhgdia, Asns, Atp5f1d, Atp5f1e, Atp5mc2, Atp5me, Atp5mf,
Atp5mj, Atp5mk, Atp5pd, Atp5po, B2m, B4galt1, Bgn, Bloc1s1, Bnip3, Brk1, C1qb, Calml4, Cct7, Cd248, Cd74, Cdc23, Cdh11, Cdk1, Cep15, Cfdp1, Cldn11, Cnn2, Col1a1, Col1a2, Col25a1,
Col3a1, Col5a1, Col5a2, Col6a1, Col6a2, Cope, Cops9, Copz2, Cox4i1, Cox5b, Cox6b1, Cox6c, Cox7a2, Cpsf4, Crabp1, Crip1, Csnk2b, Csrp2, Cst3, Ctdsp1, Cuta, Cyc1, Dad1, Dcn, Dctpp1,
Ddit4, Ddr2, Dhrs3, Dhx30, Dlk1, Dmac1, Dnajc15, Dpt, Dse, Dynlt1a, Eci2, Ecm1, Eif1, Eif3c, Eif3f, Eif3g, Eif3i, Eif3k, Eif4ebp1, Elob, Elovl5, Emc10, Emp3, Eno1b, Erdr1x,
Etfb, F13a1, Fabp5, Fbn2, Frg1, Fstl1, Fxyd1, Fzd1, Gabarap, Gapdh, Gatad1, Gm10221, Gm10269, Gm10293, Gm10709, Gm12481, Gm12508, Gm2897, Gm3373, Gm5526, Gm6788, Gm8225, Gm9790, Gpc3, Gpx7,
Gpx8, Grcc10, Gstm5, Gstp1, Gucy1a1, H2ac23, H2aj, Hcfc1r1, Hexa, Hint1, Hoxb5os, Hsd17b10, Hspb1, Idh3g, Ifi30, Ifitm1, Igf2, Impdh2, Islr, Itga9, Jpt1, Krtcap2, Laptm4b, Lgals1, LOC100048552,
Lpar1, Lsm4, Mcts2, Mdfic, Mdk, Mfap4, Mgp, Micos10, Mif, Mmp2, Mrc1, Mrpl41, Mrpl52, Mrps21, Mrps24, Mt1, Ndn, Ndufa11, Ndufa12, Ndufa13, Ndufa2, Ndufa5, Ndufa7, Ndufb11, Ndufb4c,
Ndufb7, Ndufb8, Ndufc1, Ndufs6, Ndufs7, Ndufv1, Ndufv3, Nenf, Nme1, Nme2, Nrk, Nsmce1, Nt5dc2, Nts, Nudt3, Oaz1, Ogn, Ost4, Pam16, Park7, Pcna, Pcolce, Pdcd5, Pdlim4, Peg10,
Peg3, Penk, Pet100, Pf4, Pfn1, Pgam1, Phf5a, Phpt1, Piezo2, Ccn3, Pmf1, Pold1, Polr2i, Polr2l, Polr3gl, Postn, Ppdpf, Ppp1r14a, Preb, Prelid1, Prelid3b, Prim1, Pros1, Prpsap1, Prss35,
Cap1, Psenen, Psmb3, Psmb4, Psmb5, Psmc4, Ptp4a2, Pttg1, Pxdc1, Pmp22, Rarres2, Rbm45, Rbp1, Rcn3, Rfc4, Rnaseh2c, Rnf111, Romo1, Rpl13, Rpl14, Rpl14-ps1, Rpl17-ps10, Rpl17-ps9, Rpl18, Rpl18a,
Rpl19, Rpl21, Rpl27a, Rpl28, Rpl34, Rpl35, Rpl36, Rpl36al, Rpl37a, Rpl8, Rps18-ps6, Rps2, Rps26, Rps27l, Rps28, Rps29, Rps3a1, Rps5, Rps7, Rps8, Rpsa, Rsl24d1, S100a6, S1pr3, Samm50,
Scamp3, Scara3, Sec61g, Selenoh, Selenop, Selenow, Septin11, Serpine2, Serping1, Sf3b5, Sfrp2, Shisa3, Sirt6, Siva1, Slc25a4, Slc38a4, Slc39a1, Slirp, Smdt1, Smim1, Smim48, Snrnp27, Snrpb, Snrpd2, Snrpg,
Snx17, Acat2, Spats2, Ss18l2, STRA13, Supt16, Syce2, Tcp1, Thbs2, Timm13, Timmdc1, Tma7, Tmem223, Tmem87a, Tmsb10, Trappc2l, Tshz3, Tuba1a, Tuba1b, Tusc1, Txn1, Ugdh, Uqcr11, Uqcrc2, Uqcrh,
Vim, Vps28, Ywhaz, Zdbf2, Zfp251

Down-regulated or lower (270):
Ppm1h, Lcn2, Rpl4, LOC100504949, Rps21, Stfa3, Shisa4, Midn, Prom1, Man1c1, Zcrb1, F630007L15Rik, Fech, Tmem88, A130040M12Rik, Gltp, Zfc3h1, Ren1, Ypel5, Cdh1, LOC100504128, Xist, Dusp1, Apobec3, Prc1,
BC094435, Tjp1, S100a8, Col4a2, Snca, Tdg, Cd24a, Apold1, Uba52, AU022434, Sdc2, Tmed2, Rsph3b, Wfdc2, H19, Phldb2, Arl4c, GM19420, Rrs1, Lyz1, Cntd1, Rps3, Grsf1, Dstn, Tsc22d1,
Asah1, Gcsh, Cltc, Nr2f6, Kdm2b, Psmd6, Nr4a1, Dnmt1, Ddx3x, D2hgdh, Kbtbd2, Rps12-ps24, Fzd2, B130021B11Rik, Mat2a, Abcd3, Mal2, Pkig, GM19586, Gas5, Ttc13, Pfn2, Sipa1l2, Ift140, Gm10335,
Rprm, Itga6, Rps15, Rps24, Hbb-b1, S100g, Mrfap1, Gm11847, Gm6402, Lancl2, Sdc4, Ly6e, Rdx, Tcim, Ets2, Arcn1, Eef1a1, Abtb3, Morf4l1-ps1, Hnrnpk, Gm19579, Tmbim6, Ret, Hnrnpa2b1, Alas2,
Ptp4a3, Efhd2, 5830408B19Rik, Ywhae, Rell1, LOC100504952, BC100530, Srsf5, Krt8, F2rl1, Rpl10, Grb10, 5730507C01Rik, Sox11, Pim1, Rpl23a, Ewsr1, H2bc21, Ccn1, Hoxd9, Rpl17, Plvap, Calr, Calb1, Morf4l2,
Rfx5, Srgn, Nherf1, Stmn1, Hoxb9, Mettl3, Zfp317, S100a9, Gm13363, Tomm34, A330033J07Rik, Klf10, Wsb1, Cd93, 9630010G10Rik, Ythdf1, Pnpo, Gm10268, Wt1, Bend3, Nlk, Notch2, Gm4076, Serinc3, Hba-a2,
Shisa2, Bcl6b, Tagap1, Stfa2l1, Glis3, Ero1a, Ythdc1, Rsad2, Luc7l3, Cdh16, Sgk1, Rplp0, Fos, Senp3, Vamp3, Dbi, Plcg1, Pnrc2, Gm10401, Lratd2, Snhg6, Ptdss1, Gimap4, Fosl2, Nudcd2,
Bex1, Gm16409, Ctss, Pdgfc, Ednrb, Cxcl2, Pkm, Cdkn1c, Zranb1, Egr2, Nap1l1, Hmgb1, Ypel2, Spsb4, Chaserr, Rpl31-ps12, 3930401B19Rik, Tax1bp3, Tmem18, Wfdc15b, Tubb5, Cd200, Eif3e, S100a11, Rps9,
Ca2, Gm3150, Vbp1, Cfl1, Ahsp, Cxcr4, Cldn7, Cep85, Fam120aos, Rps13, Rpl39-ps1, Cldn6, Atp1b1, LOC100044627, GM19831, Tpt1, Jup, Tent5c, Ybx3, Col4a1, Malat1, Atp6ap2, Slc25a24, Rps25, Pou3f3,
Cadps2, Lamtor3, Cldn8, Pdpn, Rps12, Saraf, Gar1, Nfkbia, Aplnr, Ppp1cb, Eef1b2, Id4, Atp11b, H2ac25, Mt2, Krt18, Sfxn3, Slc38a1, Ubb-ps, Rps20, Zfp422, Tmem255a, Lyz2, Ctr9, Ivns1abp,
Upf1, Fabp4, Vdac1, Esrp1, Msi2, Snapc1, Slc16a1, LOC630855, Ubc, Padi2, Rps23, Slc25a20, Cd83, Hoxd8, Fus, Dusp6, D2Ertd612e, Exoc5, Nrep, Hbb-y

Set: Tfrc KO mouse GSE7396 sample 1811
Study: GSE7396
